Organism: Homo sapiens
Source: Harmonizome dataset GEO Signatures of Differentially Expressed Genes for Gene Perturbations
Set type: gene perturbation
Association: gene-gene associations by differential expression of gene A following perturbation of gene B
Measurement: gene expression by microarray

Increased expression (219):
SPINK4, CRH, SULF1, ZNF593, GMPS, HRC, TNS3, GALNT6, ZNF277, VIPR1, SNAI1, SRPX2, KIF21B, SYNRG, CBLN1, IFNG, LRRC2, LUM, EVL, H2BC9, DUSP5, GNB2, HMGA2, PEG10, ALDH9A1,
CYP39A1, AQP3, SELE, EHHADH, PPM1H, NUP155, PLCG2, XAB2, PIK3C2B, GRAMD2B, AGL, PLOD2, H2BC12, ADTRP, EFHD1, TXNDC9, RBM47, CCRL2, HPGD, BPESC1, TFF2, CTSO, IRF4, NNMT, HSD17B8,
BRD3, WFS1, CLCA4, CREBBP, HAB1, NAALAD2, SLAMF7, RNASE4, TPD52L1, BFSP1, CD3E, IFI27, OPN3, CAPN10, B3GALT2, GCLC, BBS1, GPRC5A, NRL, FLII, TSPAN13, HCP5, ATP8A1, HMGXB3, LGR5,
EPHX3, IL18, CREBZF, SOCS2, MPV17, ARID5B, GSK3A, LFNG, SLC38A4, GPC1, CYP1B1, RHD, CCL18, SUMO3, NECTIN3, SH2D1A, ZNF329, PTPN21, GPM6B, MED20, NUTF2, ADGRL1, SCGB1A1, SLC17A5, MED21,
PICK1, CNKSR1, SULT4A1, TCTN2, OGFRL1, HIF3A, VPREB1, TSPAN8, SNRPD2, CDX2, NHERF4, CNGA1, ZNF91, ZBTB7C, MEOX2, GRIA3, PFN2, GHITM, NOP10, CATR1, TSPAN9, PLA2G2F, AKR1B1, GPRC5C, GTF2IRD1,
ST3GAL5, KLRC3, PSG4, RPL32, SLITRK2, PTGES, MED8, GH1, LMTK1, RELB, TFF3, PDE3A, PSG5, GDF15, ANKRD1, TRAV12-2, C1RL, STARD5, H1-0, DNMT3L, CATSPERG, APOOL, DIPK1A, PLAG1, PLAU,
ALDH3B1, AKR1B10, CITED1, ALPP, MAST4, TRAV8-3, PHB2, GBP2, PPP1R9A, CLIC3, YIPF1, ACTA2, H2BC12L, H2BC15, PLAC4, BTN3A3, FOXG1, AKAP1, RABEP1, CYP3A4, GJA1, CCN4, SLCO2B1, TPSG1, CPA4,
USP2, AGR2, PHLPP2, MGAT4C, CARD9, KRT35, DDT, CALCR, HP, RHOBTB1, JUP, TRIM31, MBTPS2, AVPR1B, NR2F6, MYL5, GRP, SLC2A10, MEOX1, RPL7A, ARMCX5, ZNF3, MRPL2, LRP5, OR7E14P,
COX6C, UBA3, DENND6B, ADH6, LRRN2, ALDH3A1, LINC00574, H2AC6, DMP1, ID3, FUT6, C4BPB, MYOZ3, ANKMY1, H2BC7, MMUT, RPL41, S100P, CRABP2

Decreased expression (260):
ABCD2, ACADL, ACVRL1, ADAMTS7, ADIPOR1, ADRB1, AIMP2, ALLC, AMN, ANKRD49, ARFGAP2, ARFGAP3, ARHGAP11A, ARNT2, ASB13, ASCL2, ASF1B, ASPM, ATP2C2, AUNIP, AVL9, BIRC5, BPGM, BRCA2, BRIX1,
BUB1B, C5AR1, CAMK2A, CCDC90B, CCL21, CCNA1, CCNB2, CCT3, CDC123, CDC20, CDCA3, CDCA8, CDH13, CDH3, CDKN3, CENPA, CENPE, CENPF, CEP55, CEP57, CHEK1, CHL1, CIAPIN1, CIB1, CIT,
CKAP2, CLCC1, CLDN7, CLN5, CNTRL, COL6A3, COX5A, CPS1, CTRB2, CTSL, CXCL1, CXCL14, DBN1, DCK, DEDD, DENR, DEPDC1, DGUOK, DHFR, DLGAP5, DNA2, DNAJB6, DPY19L2P2, DRD2, DTL,
DUSP13B, E2F8, EFHD2, EGFR, EIF3K, ERV3-2, ESPL1, ESRP1, ESRRG, EXD3, FANCI, FCGR2A, FEZF2, FGF2, FLT4, FOXM1, FSTL1, GALNT8, GALR3, GFPT1, GFRA1, GLCE, GLI1, GNB1, GPA33,
GPC5, GRIN2C, GTSE1, GYPB, HDAC4, HJURP, HK1, HMMR, HNRNPUL1, HOXA6, HTATSF1, ID2, IFRD2, KCNK3, KIF11, KIF15, KIF1B, KIF20A, KIF2C, KIFC1, KLK6, KNG1, LAMB1, LAMC2, LAMTOR2,
LAPTM5, LDB3, LIME1, LIPC, LMNB1, LMO2, LOC101927181, LORICRIN, LSM14B, LYPD1, MAGEA12, MAGEA3, MAGEA6, MAN2A2, MC5R, MFNG, MGAT2, MKI67, MKRN2, MNS1, MOS, MRPL11, MSN, MTCH1, MYBPC3,
MYL10, MYO15A, N4BP3, NAA50, NCAPD2, NCAPG, NCAPH, NDC80, NEIL3, NEK2, NEMP1, NFATC2IP, NMU, NSG1, NUP62CL, NUSAP1, ODF1, ODF2, OIP5, OR2F2, OSTF1, OSTM1, PAMR1, PBK, PCYOX1L,
PDCD5, PDE8B, PDZK1, PIMREG, PIN1, PLIN1, PLK1, PLP2, PNMA8A, PPIC, PPP3CA, PRB4, PRC1, PRCP, PRIM1, PRKAR2B, PRM2, PRR7, PSMC5, PTBP2, PTHLH, PTK7, PTTG1, PTTG3P, R3HCC1,
RACGAP1, RAD51AP1, RHOA, RIBC2, RNF208, RPIA, RPL35A, RPL39, RPLP1, RPP38, RPS10, S100A3, SCAF8, SCAI, SCEL, SCN2B, SCN5A, SEMA6B, SEPTIN2, SEPTIN4, SGCA, SGK1, SGSM2, SIM2, SKA1,
SLC67A1-AS, SMAGP, SMO, SOX1, SP140, SPAG5, SSRP1, SSX3, SUV39H2, SV2A, SYT2, TAF5, TASOR, TBC1D31, TBX5, TCN1, TEX15, TFPI2, THRAP3, TMOD1, TMPRSS15, TNFSF15, TNFSF4, TPX2, TRAC,
TRAK2, TRMT5, TTC33, TUT4, UBE2A, VANGL1, VPS4A, WDR41, ZNF335, ZNF33B

Gene list: PIN1_DEPLETION_GDS4070_450_human_MDA-MB-231 breast cancer cells
Study: GDS4070
Link: http://www.ncbi.nlm.nih.gov/geo/query/acc.cgi?acc=GDS4070
